# BB-33-HC27_0.01uM

Organism: Homo sapiens
Source: Harmonizome dataset NIBR DRUG-seq U2OS MoA Box Gene Expression Profiles
Set type: drug perturbation
Association: gene-drug perturbation associations by differential expression of gene following drug perturbation
Measurement: gene expression by RNA-seq

Dose=0.01uM, 2-cyano-4-(2-hydroxyethoxy)-N-methyl-6-(spiro[3.5]nonan-7-ylmethylamino)pyrimidine-5-carboxamide, Cathepsin S Inhibitors targeting CTSS (Novartis, 25030810)

Increased expression (25):
RPL12, NBEAL1, TMEM258, UQCR11, LGALS1, FAU, TIMM8B, RPS14, RPL35, NDUFB11, RPS19, RPS9, S100A6, C12orf57, UBC, PSMA7, RPS10, DDTL, SNU13, MRPL41, UXT, S100A9, C19orf33, NDUFA11, RPL10A

Link: https://pubchem.ncbi.nlm.nih.gov/compound/25030810
